Imiquimod (maleate)_NCI-H2030
Homo sapiens, Harmonizome dataset Tahoe Therapeutics Tahoe 100M Perturbation Atlas

Imiquimod (maleate) perturbation in NCI-H2030 cell line (Tahoe Therapeutics)

Set type: drug perturbation
Association: gene-drug perturbation associations by differential expression of gene following drug perturbation
Measurement: gene expression by RNA-seq

Increased expression (100):
RPL4, NPM1, TPM3, ERRFI1, HSPA8, TM4SF1, USP3, SPTBN1, APP, NAMPT, RPS4Y1, KDM3A, UBR5, EIF3A, DSCAM, ZNF292, PTK2, PPP2R2A, TRIO, PUM2, WDR43, RRM2, ZFAND3, CRIM1, ARHGEF12,
GLS2, NCKAP1, EEF1A1, TPD52, YAP1, ADAM17, TOP2A, NEDD4L, ECT2, PPP1R15A, JAK1, DENND4A, SRGAP1, ARHGAP29, NUP153, RAD21, BCLAF1, HSP90AB1, ADGRG6, EWSR1, ADAM9, MKI67, XRCC5, DYRK1A, SYNCRIP,
MACF1, GOLT1B, XPO1, ELOVL5, RPL3, COG5, YME1L1, SBF2, CHN1, NCOR1, MKLN1, MLLT10, DLGAP5, CASC3, CCT5, EPB41L2, CAMTA1, MAP4K5, GNAI3, USP15, CLTC, DYNC1LI2, MYL6, SAMD4A, RBM33,
EIF4B, RNF145, NEK7, ABI1, WDR20, SIPA1L1, SETD5, KPNA1, PICALM, FOXJ3, PSME4, BTAF1, MTMR3, BMPR1B, IST1, PUM1, EIF2AK3, HYCC2, YBX1, WAC, ZNF512, TPR, OSBPL9, FAM168A, CMSS1

Decreased expression (100):
MT2A, GAPDH, FTL, TMSB10, VIM, ACTG1, FTH1, POTEF, HSP90AA1, IGF2, THSD4, PDE4D, PITPNC1, RPL23, IGFBP3, GRAMD1B, ERO1A, PABPC1, RPLP1, EGR1, RPL35A, EIF1, RPL19, PFN1, RPS19,
PYGL, STC1, RPL36, PKM, RPS29, RPS6, S100A6, ROBO2, BASP1, TFPI2, MAP1LC3B, PTMA, MCL1, RPS8, RPS21, CMIP, HLA-B, S100A10, VDAC1, RPLP0, RPL31, CALM1, HMGA1, COXFA4L3, RPS20,
GPRC5A, EEF2, PM20D1, CITED2, IL6, LGALS1, TPM4, AKAP12, PDIA3, LOC102724023, LOC112694756, RPL8, PSMA7, OSMR, FGB, RPS27, S100A11, ATP5F1E, ASTN2, SHANK2, EIF4G3, ARHGAP26, ATP5F1B, RPS23, CAVIN1,
SERPINE2, BICC1, IGFBP4, MT1X, COX4I1, TPI1, RPL9, RPS5, RPS11, LDHA, EGFR, PRDX1, NR4A2, S100A9, MAML3, RPS14, RPS16, FLNB, NNMT, RPL28, WWOX, PHLDB2, PHLDA1, RPL37A, RPS25
